L-Eflornithine (monohydrochloride)_SW480
Homo sapiens, Harmonizome dataset Tahoe Therapeutics Tahoe 100M Perturbation Atlas

L-Eflornithine (monohydrochloride) perturbation in SW480 cell line (Tahoe Therapeutics)

Set type: drug perturbation
Association: gene-drug perturbation associations by differential expression of gene following drug perturbation
Measurement: gene expression by RNA-seq

Increased expression (100):
SLC2A3 NKD1 ENO1 HSP90AB1 AKAP12 PDGFA SERPINE1 ITGA6 KRT8 PPFIBP1 SLC2A1 VCL LDHA KRT18 PGK1 ACTN4 MACF1 CANX AHNAK ANLN YWHAE EEF2 SLC38A2 PTPRN2 UBC
HNRNPA2B1 MYH9 DSPP BCL2L1 PKM ANXA2 DST VMP1 EZR TOP2A CSDE1 PABPC1 DCBLD2 ASPH ANO1 EIF4B EEF1A1 SLC1A5 MED13 SDC4 HMGB2 LOC102724023 MYOF NEBL RPL3
TPM4 PTMA HSPA5 FLNB ZNF638 OSBPL3 LIMS1 H1-0 NAV2 HNRNPU B4GALT5 SMC4 FYN ACTN1 PHLDA1 CDH13 CTNNA1 SPATA13 KDM3A HUWE1 CALM2 CD46 PPP1R15A NTSR1 SEPTIN9
EGR1 TPT1 ATP1A4 SLC5A3 TMSB4X RPL4 ITGB4 ZKSCAN1 EIF3A DYNC1H1 ARGLU1 SCD TUBB CCND1 MKI67 ITPRID2 N4BP2L2 EIF4A2 ASAP2 KIZ SRRM2 POTEF SNX9 ECT2 DNAJC5

Decreased expression (100):
- GAPDH (glyceraldehyde-3-phosphate dehydrogenase)
- RPS2 (ribosomal protein S2)
- ITPR2 (inositol 1,4,5-trisphosphate receptor type 2)
- SYT1 (synaptotagmin 1)
- RPS6 (ribosomal protein S6)
- WWOX (WW domain containing oxidoreductase)
- RPS12 (ribosomal protein S12)
- MAN1A1 (mannosidase alpha class 1A member 1)
- RPL7 (ribosomal protein L7)
- SNTB1 (syntrophin beta 1)
- RPL9 (ribosomal protein L9)
- ROBO1 (roundabout guidance receptor 1)
- ARL15 (ARF like GTPase 15)
- TEAD1 (TEA domain transcription factor 1)
- TNS3 (tensin 3)
- VGLL4 (vestigial like family member 4)
- GPHN (gephyrin)
- FAF1 (Fas associated factor 1)
- TAS2R14 (taste 2 receptor member 14)
- NIPBL (NIPBL cohesin loading factor)
- RPL38 (ribosomal protein L38)
- RPL19 (ribosomal protein L19)
- RPL37A (ribosomal protein L37a)
- PIBF1 (progesterone immunomodulatory binding factor 1)
- BMP5 (bone morphogenetic protein 5)
- TRA2A (transformer 2 alpha homolog)
- RPL5 (ribosomal protein L5)
- VTI1A (vesicle transport through interaction with t-SNAREs 1A)
- NKTR (natural killer cell triggering receptor)
- RPL11 (ribosomal protein L11)
- MYCBP2 (MYC binding protein 2)
- MMS22L (MMS22 like, DNA repair protein)
- HSP90AA1 (heat shock protein 90 alpha family class A member 1)
- RPS8 (ribosomal protein S8)
- HELZ (helicase with zinc finger)
- BCAS3 (BCAS3 microtubule associated cell migration factor)
- RPS23 (ribosomal protein S23)
- RPLP2 (ribosomal protein lateral stalk subunit P2)
- TNRC6A (trinucleotide repeat containing adaptor 6A)
- TAF1D (TATA-box binding protein associated factor, RNA polymerase I subunit D)
- RPL27 (ribosomal protein L27)
- ZFAND3 (zinc finger AN1-type containing 3)
- NPM1 (nucleophosmin 1)
- MBD5 (methyl-CpG binding domain protein 5)
- RPS21 (ribosomal protein S21)
- UBR3 (ubiquitin protein ligase E3 component n-recognin 3)
- TGFBR2 (transforming growth factor beta receptor 2)
- POLA1 (DNA polymerase alpha 1, catalytic subunit)
- PTPN14 (protein tyrosine phosphatase non-receptor type 14)
- RPL36 (ribosomal protein L36)
- ITFG1 (integrin alpha FG-GAP repeat containing 1)
- SPIDR (scaffold protein involved in DNA repair)
- PTBP3 (polypyrimidine tract binding protein 3)
- ARID2 (AT-rich interaction domain 2)
- RPL26 (ribosomal protein L26)
- TNFRSF10D (TNF receptor superfamily member 10d)
- CNOT4 (CCR4-NOT transcription complex subunit 4)
- ELP4 (elongator acetyltransferase complex subunit 4)
- SBF2 (SET binding factor 2)
- HLCS (holocarboxylase synthetase)
- CMSS1 (cms1 ribosomal small subunit homolog)
- PCCA (propionyl-CoA carboxylase subunit alpha)
- OGT (O-linked N-acetylglucosamine (GlcNAc) transferase)
- RPL17-C18orf32 (RPL17-C18orf32 readthrough)
- RECQL (RecQ like helicase)
- DNAJC3 (DnaJ heat shock protein family (Hsp40) member C3)
- SMYD3 (SET and MYND domain containing 3)
- RNF43 (ring finger protein 43)
- HMGA1 (high mobility group AT-hook 1)
- ICE1 (interactor of little elongation complex ELL subunit 1)
- RBM39 (RNA binding motif protein 39)
- UBQLN1 (ubiquilin 1)
- H1-4 (H1.4 linker histone, cluster member)
- EZH2 (enhancer of zeste 2 polycomb repressive complex 2 subunit)
- AGO3 (argonaute RISC catalytic component 3)
- PLCB1 (phospholipase C beta 1)
- TXNRD1 (thioredoxin reductase 1)
- TTLL7 (tubulin tyrosine ligase like 7)
- WDPCP (WD repeat containing planar cell polarity effector)
- ZFC3H1 (zinc finger C3H1-type containing)
- RPL12 (ribosomal protein L12)
- GNAQ (G protein subunit alpha q)
- SESN3 (sestrin 3)
- RBL1 (RB transcriptional corepressor like 1)
- RPLP0 (ribosomal protein lateral stalk subunit P0)
- UQCRC2 (ubiquinol-cytochrome c reductase core protein 2)
- FOXP1 (forkhead box P1)
- DDX39B (DExD-box helicase 39B)
- RPS29 (ribosomal protein S29)
- RPL32 (ribosomal protein L32)
- DHX9 (DExH-box helicase 9)
- JMJD1C (jumonji domain containing 1C)
- EVI5 (ecotropic viral integration site 5)
- SERGEF (secretion regulating guanine nucleotide exchange factor)
- STK38L (serine/threonine kinase 38 like)
- USP15 (ubiquitin specific peptidase 15)
- SEMA3A (semaphorin 3A)
- BICC1 (BicC family RNA binding protein 1)
- MNAT1 (MNAT1 component of CDK activating kinase)
- COA1 (cytochrome c oxidase assembly factor 1)
